LJP006 A549 24H-PHA-793887-0.37
Homo sapiens, Enrichr library LINCS L1000 Chem Pert

Set type: genes differentially expressed after treatment with a drug or compound
Resource: https://clue.io/

Up-regulated or higher (56):
CPA3 GSTM3 PALLD MT1G HSPA1A DIO2 FGFR2 CSRP1 MT1H TCF7L2 ADAM9 AOC1 RBM6 COL4A1 PLAT HAPLN1 H2BC5 JAG1 NACC2 CD93 H2AC6 FHL2 RGS5 SPOCK1 DUOX2
TPD52 CD24 EPAS1 MT1E ADIRF MT2A MT1X MT1F SLC25A4 EDNRA S100A8 KRT18 UGDH CXCL14 CNOT4 H2BC12L MT1HL1 IGFBP7 IGF1R AREG H1-2 H2BC12 TUFT1 GPRC5A OLFM4
TRIM2 F13A1 STOM COL4A3 ARNT2 VAV3

Down-regulated or lower (74):
- CXCL3 (C-X-C motif chemokine ligand 3)
- CHAC1 (ChaC glutathione specific gamma-glutamylcyclotransferase 1)
- CXCL8 (C-X-C motif chemokine ligand 8)
- AGT (angiotensinogen)
- PLK2 (polo like kinase 2)
- COL6A2 (collagen type VI alpha 2 chain)
- SERPINF1 (serpin family F member 1)
- FGA (fibrinogen alpha chain)
- FOLR1 (folate receptor alpha)
- TESC (tescalcin)
- PPP1R15A (protein phosphatase 1 regulatory subunit 15A)
- OLFML3 (olfactomedin like 3)
- ANP32E (acidic nuclear phosphoprotein 32 family member E)
- AKR1C2 (aldo-keto reductase family 1 member C2)
- MUC16 (mucin 16, cell surface associated)
- SERPINB2 (serpin family B member 2)
- ALDH3A1 (aldehyde dehydrogenase 3 family member A1)
- MSLN (mesothelin)
- EIF5 (eukaryotic translation initiation factor 5)
- CHST2 (carbohydrate sulfotransferase 2)
- FOS (Fos proto-oncogene, AP-1 transcription factor subunit)
- SNRPE (small nuclear ribonucleoprotein polypeptide E)
- PIP (prolactin induced protein)
- MME (membrane metalloendopeptidase)
- UGT2B28 (UDP glucuronosyltransferase family 2 member B28)
- DDIT4 (DNA damage inducible transcript 4)
- CFLAR (CASP8 and FADD like apoptosis regulator)
- RFC2 (replication factor C subunit 2)
- EEF2 (eukaryotic translation elongation factor 2)
- CBS (cystathionine beta-synthase)
- TCF4 (transcription factor 4)
- DMAC2L (distal membrane arm assembly component 2 like)
- STEAP1 (STEAP family member 1)
- KCNE4 (potassium voltage-gated channel subfamily E regulatory subunit 4)
- IL6ST (interleukin 6 cytokine family signal transducer)
- G0S2 (G0/G1 switch 2)
- WFDC2 (WAP four-disulfide core domain 2)
- AUTS2 (activator of transcription and developmental regulator AUTS2)
- NIBAN1 (niban apoptosis regulator 1)
- ATF4 (activating transcription factor 4)
- DLK1 (delta like non-canonical Notch ligand 1)
- RPS5 (ribosomal protein S5)
- PCK2 (phosphoenolpyruvate carboxykinase 2, mitochondrial)
- LMO4 (LIM domain only 4)
- XAF1 (XIAP associated factor 1)
- GNG11 (G protein subunit gamma 11)
- USP6NL (USP6 N-terminal like)
- CSTA (cystatin A)
- SHMT2 (serine hydroxymethyltransferase 2)
- GSTZ1 (glutathione S-transferase zeta 1)
- RGS2 (regulator of G protein signaling 2)
- TNFAIP6 (TNF alpha induced protein 6)
- CALB1 (calbindin 1)
- CCNF (cyclin F)
- COL1A2 (collagen type I alpha 2 chain)
- KLF6 (KLF transcription factor 6)
- OAT (ornithine aminotransferase)
- KLK11 (kallikrein related peptidase 11)
- NAP1L1 (nucleosome assembly protein 1 like 1)
- FGB (fibrinogen beta chain)
- CXCL5 (C-X-C motif chemokine ligand 5)
- S100P (S100 calcium binding protein P)
- PON3 (paraoxonase 3)
- TSC22D3 (TSC22 domain family member 3)
- ASNS (asparagine synthetase (glutamine-hydrolyzing))
- NTS (neurotensin)
- PTP4A2 (protein tyrosine phosphatase 4A2)
- SLC25A6 (solute carrier family 25 member 6)
- PTGS2 (prostaglandin-endoperoxide synthase 2)
- BCHE (butyrylcholinesterase)
- IGFBP1 (insulin like growth factor binding protein 1)
- AKR1C3 (aldo-keto reductase family 1 member C3)
- YARS1 (tyrosyl-tRNA synthetase 1)
- PITX1 (paired like homeodomain 1)
